# Lncrnas Mirnas Mrnas Leiomyoma GSE100338 1

Organism: Homo sapiens
Source: Enrichr library RNAseq Automatic GEO Signatures Human
Set type: genes differentially expressed between conditions of a GEO RNA-seq study

Up-regulated or higher (250):
NXF1 MIF RCC1 S1PR3 PLCH1 MIER2 H3C7 ADGRL1 LOXL2 UBAP2 NAB2 AARSD1 KIF20A H3C15 AP000349.1 H2AC13 SPINDOC TMEM200B NRXN2 SLC24A3 TGFBI KCNK3 GABRQ CACNA1D IGF2
SAPCD2 ABCC3 TMEM59L TMEM132A ZNF627 SOX12 NES SDC1 ZSCAN2 LINGO1 LRRC59 SAMD11 PLEKHG4 MTMR4 MAGED4B FAM20A CDH2 PYCR1 LMNB1 IL4I1 METRN H3C14 CTXN1 ASPNAT TUBA3D
ZNF532 FZD1 LRRC4B FAM131B VPS25 PWWP3B TRO COL12A1 MCM3 NID1 MCM5 NLGN2 COL4A2 EFNA4 KIF5A NHP2 STRA6 UBASH3B DDX39A SCD EPHB3 UBE2T MEIS3 PTK7 WDR86
SLC3A2 IRS4 PRPF40B H3C3 FAM171A2 SNHG32 NT5DC2 LEF1 PKP2 ZWINT RPL26L1 FOXL2 GAREM2 FYN SQLE H2BC6 H2AC16 OLFML2B EMX2 EFNB3 DUOX1 GNL3 DHCR24 ASPM SLC38A7
ARF5 GDF15 DPP3 ABHD17C MNMIP1 FOXL2NB NPM1P40 OPLAH ANO4 CHST2 SDC3 MAGED1 SALL1 TBX2 ADCY1 TMEM54 EFNB2 COPG1 B4GALNT3 ITPK1 FNDC1 CCDC78 H2AC8 TMEM200A CDK16
TRAF3IP2 HMGB3 VWA1 PDIA4 GALNT13 HOXA10 PLOD1 FZD2 PPIB TLE1 CERKL CD24 POSTN KIAA1217 HMMR SLC2A1 PCDHB2 H3C8 TP53 RTN4R KCNAB3 C1QL1 COL4A1 FHL3 TAF1D
PXDN MID1IP1 PEMT NDP TUNAR CDKN2A CDK1 DPYSL4 LEFTY2 HTRA3 H2BP1 GJA3 KCNG1 H2AC14 NLGN4X BRINP1 BCAN HMCN2 PSD FKBP10 TAFA5 RP11-438J1.1 PMEPA1 THSD4 H2BC8
UNC5B MMP14 CRABP2 SPSB1 GOLM1 H4C6 SNCAIP ITGA4 FIBP PRKAR1B ZNF503 MARCKSL1 SEC13 ADISSP PCNA MUC12 H1-3 CACNA1G H2BC17 PHC1 COL3A1 ARFGAP1 APBA2 ITM2C EEIG1
HEPH SCN5A RCC2 MMP11 TMEM132B DSG2 TIMM44 COL5A1 H2BC9 FAM169A SERPINH1 JPH4 H2AC11 PTCHD1 ARNT2 LZTS1 MGAT3 EPDR1 PARP1 COL7A1 SPARC CNTROB TMEM200C B4GALNT1 PYCR2
RAP1GAP PRDM1 CARM1 MCM2 DACT1 EHD3 DNMT1 PGD SMARCB1 GPR162 SEZ6L2 FASN RP1-34B20.21 ANO1 SOX4 AP000349.2 H3C2 HES6 CDC7 DUOXA1 ITGA9 LAMC3 SEMA5A LAMB1 H2BC13

Down-regulated or lower (250):
CD36, LOC100421166, SPRY1, SERTM1, HBA2, ARHGAP15, CD302, CPEB4, TSC22D3, CPEB2, NABP1, ATL2, IL33R, FAT4, GSN, KLF4, MAFF, CADM3, JAM2, PLXNA2, RCAN2, ADGRD1, RGCC, FGL2, RP11-20I23.1,
MBNL2, RHOB, MCL1, HDC, GPRC5A, GPNMB, SWAP70, PAQR5, DPT, RNF19A, CPNE8, RAB38, SYNE3, DISP1, FAM20B, PDK4, CRIM1, RP11-174O3.3, LIMA1, SOCS3, RERGL, C1QTNF7, FGF2, DEPTOR, PALS1,
ANKRD12, DCLK1, ARAP2, PPP1R15A, GNAQ, EIF4E3, ADH1B, AKAP12, DIAPH2, RBMS3, NFKBIZ, CERS6, ERO1B, JUN, BTG2, GALNT16, KIT, AMOTL2, AKAP6, SAMD9L, TBX18, SH3BP5, FOXP2, ANKRD29, GPD1L,
TXNRD1, STK17B, PRKAA2, STEAP2, CARMIL1, SLC1A7, ACKR1, LIN7A, FAM3C, LMBRD2, IER2, PTGS2, LYVE1, TTLL7, EBF3, LRRK2, MXI1, ATP8A1, KDM4C, PLEKHA6, DUSP10, SH2D1A, ATF3, ABCA9, IRAK3,
NRN1, FOSB, CSF1, ROCK1, SGK1, ADGRG6, JAK2, ACKR4, CYBRD1, STEAP4, MS4A2, HBB, SLC41A2, EID3, TBC1D9, USP53, RGS6, SORBS2, PLCB4, XPNPEP2, ELOVL7, OMD, MEOX2, CALHM5, JUND,
GPC4, PAIP2B, RAB8B, DUSP1, SEMA3E, TLCD4, SGMS1, RND3, COBLL1, NR3C1, ADAMTS3, FHL5, PCOLCE2, TRPV2, ZFP36, NR3C2, TMEM47, ABLIM3, SAMD8, CCDC80, HBA1, GNAI1, ADIRF, CDC37L1, CLIP4,
SLK, CLSTN2, PREX2, CCL14, DCUN1D3, MARCO, RASGEF1A, TM4SF1, GFRA1, ELMO1, BIRC3, MCTP1, MTUS1, NFIA, MRC1, SLCO4A1, ZNF385D, DPYD, ABCA8, EPB41L2, AOX1, THBD, MBP, PXDC1, CAB39L,
NLRP3, COL14A1, EGR1, BHMT2, NOSTRIN, RORA, ZFPM2, KCNN3, ABCA6, KATNAL1, CMAHP, JUNB, FOXN2, TLR3, WEE1, SLC16A9, AC002310.11, TRPC1, ENPP4, MAFK, KAT2B, SNCG, MBNL3, ZFHX4, SLFN11,
FIGN, NAALADL2, ZDBF2, CSGALNACT1, MINDY2, TRIB1, ABCA10, INSIG2, AGTR1, LYST, SELE, CCDC68, SPART, CD274, ABI3BP, LRCH2, ZNF106, ANXA1, SERINC1, KLF2, PDE1C, MAP3K8, DLG2, TACR1, CCN1,
KCTD9, SNCA, ZC3H6, VGLL3, MFSD6, NFIB, NEGR1, EDNRB, ETFRF1, ECM2, KLF6, FOXC1, FOS, CAV2, DNAJB4, RIC3, RFTN2, EPHA6, SQOR, CTSG, CCN2, ARHGAP26, MYO9A, SGCE, TMTC1

Study: GSE100338
